# T-0070907

Organism: Homo sapiens
Source: Enrichr library LINCS L1000 Chem Pert Consensus Sigs
Set type: genes differentially expressed after treatment with a drug or compound
Resource: https://maayanlab.cloud/sigcom-lincs/#/Download

Up-regulated or higher (242):
ABL1, ADAM28, AHNAK, AKR1B10, AKR1C3, ALDH3B1, ALPL, ANXA1, ARL4A, ARMCX2, ARPC4, ASNS, ASRGL1, ASS1, ATP6V1C1, ATP6V1D, AVL9, AZIN1, B9D1, BABAM2, BASP1, BCAS1, CADPS2, CAST, CBS,
CBX3, CCDC170, CCDC90B, CCNB1, CCNG1, CCPG1, CCT5, CD44, CDK2AP2, CEBPG, CETN3, CFH, CHST1, CIRBP, CLC, CLDN10, CLNS1A, CLTC, COL11A1, COL1A2, COPS7A, CP, CPD, CTBP1, CTBP2,
CTSL, CX3CR1, CXCL1, CXCL5, CXCL6, CYB561, CYP1B1, DCUN1D4, DDAH1, DDIT4, DENND1B, DOK5, EIF4EBP1, EMC2, ENO2, ENPEP, ENPP2, EPHX1, EPS8, ERBIN, ESRP1, EVI2A, FA2H, FABP1, FCGBP,
FIBP, FKBP9, FOLR1, FUT8, GAA, GALNS, GAS6, GCLM, GDF15, GDI2, GNPDA1, GOLGA8H, GOLM1, GPM6B, GRIA2, GSAP, GSTA1, GYG1, HERPUD1, HEXB, HMOX1, HNMT, HP, HSPA13, HSPA5,
HSPA6, ID1, IFITM1, IFITM2, IFT27, IL1R1, IL6, INHBE, KIAA0753, KIF1A, KLHL9, KRCC1, LOXL2, LSM5, LXN, MAGI2, MAPKAPK5, MDFIC, MECOM, MET, MMP1, MMP10, MMP12, MMP3, MOCOS,
MRPL48, MTFR1, MUC2, MUC4, MYOF, NACC2, NBPF10, NDUFS8, NEBL, NFATC3, NLGN4X, NMRK1, NPDC1, NR4A2, NUAK1, NUP85, NUPR1, OLFM1, OLFM4, OLFML2B, ORAI3, OSMR, PAAF1, PABPC3, PAK1,
PCCB, PCK2, PCSK1N, PDGFA, PDIA5, PEX2, PFN2, PHF11, PHGDH, PIR, PLOD2, PLPBP, PLPP2, PODXL, POLD4, PON2, POU2AF1, PSAT1, PSMB4, PTPN2, PTPRD, PTPRZ1, PTX3, RAB15, RBKS,
RBM34, RBM47, REXO2, RUNX1, S100A10, S100A11, SAC3D1, SATB1, SCGB2A1, SCRG1, SEL1L3, SEMA3C, SEPHS1, SERPINH1, SET, SHC1, SHMT2, SKAP2, SLC1A4, SLC20A1, SLC25A13, SLC35D2, SLC4A4, SLC7A1, SLC7A11,
SLCO4C1, SMAP1, SNX13, SPATS2L, SPINK1, SPON1, SSR1, ST3GAL5, STC1, STEAP3, STYXL1, TATDN2, TBL1XR1, TES, TFPI2, TKT, TMED2, TMPRSS4, TNFAIP6, TOM1L1, TPBG, TRIB3, TRIM2, TRIP6, TSC22D3,
TUBB2B, TXNDC9, TXNRD1, UBE2E3, UCHL1, UGGT2, UPP1, VDR, VEGFA, VOPP1, WFDC2, WIPI1, WSB2, XBP1, XPOT, ZBTB38, ZIC1

Down-regulated or lower (247):
ACTN1 ACTN2 ADA ADH1B ADIPOQ ADM ADRB2 AKAP12 AKAP8L ALDH2 ALOX12 ALOX15B ANO3 AOC3 APOD ARHGDIB ARPP19 ATAD2 AZGP1 BCAP31 BCHE BCL11B C1QA C7 CA12
CALML5 CAVIN2 CCL19 CCL2 CCL5 CCNB2 CCR7 CD2 CD36 CD3D CD3E CD69 CD8A CD99 CDC25A CDK6 CDR2 CENPE CENPU CEP57 CHRDL1 CITED1 CKM CLCA2 CNPY3
CRCT1 CRNKL1 CRNN CSRP2 CST1 CST3 CSTA CTNND1 CTSW CXCL10 CXCL11 CXCL12 CXCL13 CXCL9 CYB5A CYP2E1 DAAM1 DCXR DEGS1 DEPP1 DHRS2 DIAPH1 DLC1 DNAJA3 DPT
DSG3 DSP DTL DUSP10 EDN1 EFEMP1 EIF1AY EMP2 EPHA3 ETS2 F2R FABP4 FABP5 FASN FASTKD5 FCN1 FHL1 FILIP1L FLRT2 FLRT3 FN1 FRMD4B FSD1 FXYD1 FZD4
G0S2 GADD45B GATM GBP1 GEM GINS1 GLUL GPX3 GSTM3 GUCY1A1 GYPC GZMA GZMK HACD3 HBD HES1 HOPX HOXC6 HPGD HSD11B1 HSPB7 ICAM2 IDH2 IDH3B IFI27
IL2RB IL32 ITK JAM3 JMJD6 JUNB JUP KANK1 KDM5D KLF2 KRT13 KRT14 KRT15 KRT5 LAMP5 LBH LDOC1 LEF1 LEP LEPROTL1 LGALS3BP LIMS1 LIPE LPIN1 LPL
LRRN3 LTBP2 LYPD3 LYZ MAFF MAOB MARK4 MCAM MCM10 MCOLN1 MED17 MEIS2 MEOX2 MMP9 MN1 MYBPC1 MYL2 NKX3-1 NLRP2 NMT2 NPY NR2F2 NUSAP1 ORC1 PAX5
PCLAF PDE2A PDLIM3 PDZD2 PENK PIK3R1 PLAGL1 PLCB1 PLCXD1 PLIN1 PPP1R1A PRF1 PRKAR2B PRKCQ PRSS3 PSMF1 RASGRP1 RBP4 RELN RFC5 RHBDF1 RHCG RHOB RHOBTB3 RLF
RNF38 RPS4Y1 S100A14 S100A7 S100A8 S100A9 SACS SCEL SCGB2A2 SERHL2 SERPINB2 SERPINB3 SFRP1 SIK1 SLC5A6 SMAD7 SNRK SORBS1 SOX11 SPARCL1 SPINK2 SPRY1 SRC SRPX STK10
STK38L TACSTD2 TAGLN TARP TBXA2R TESC TGFB1I1 TGFBR3 TIMP3 TLE4 TNFAIP3 TPM4 TSC22D1 TSPAN13 TSPAN7 TTN VAMP5 VWF WLS ZBTB16 ZNF185 ZNF91
